BRD-U37049823_-666_MCF7_24.0_h_10.0_um
Homo sapiens, Harmonizome dataset LINCS L1000 CMAP Signatures of Differentially Expressed Genes for Small Molecules

Set type: small molecule perturbation
Association: gene-small molecule associations by differential expression of gene following small molecule perturbation
Measurement: gene expression by L1000 assay

Increased expression (58):
PLPP3, BTG1, GADD45A, IGFBP3, PEG10, BHLHE40, SLC7A7, SCGB1D2, SAT1, KLF6, TNS1, C1QB, EPAS1, FNDC3B, TGM2, TMPRSS3, NUCB2, GDF15, DUSP4, H2BC21, DUSP1, TMEM176B, NFIL3, HMOX1, RGCC,
DDIT4, SCGB2A2, SH3BP5, CALU, LPGAT1, GCLC, ASNS, FKBP11, SORBS2, HDLBP, TNC, CD163, GLRX, RAP1GAP, TSC22D3, SQSTM1, INSR, CTSL, IGFBP5, EPHX1, WIPF2, PHGDH, GFPT1, GPNMB, WIPI1,
IRS2, ADM, DDIT3, 1060P11.3, EDEM1, ATP1B1, CREB3L2, MFAP5

Decreased expression (51):
TUBA1A COMMD8 SPRR1B TXNDC9 RBBP4 HOMER2 SNRNP25 HIGD1A PGAM1 STMN1 SNRPD1 POLE2 PSIP1 NUP37 DLD PPIF TFPI COX7B YWHAB CSTA VRK1 CRYZ ANXA7 HOPX PCLAF
SIVA1 HAT1 EMP2 TUBB6 CDKN3 AK4 MRPS11 DLGAP5 PLBD1 PXMP2 DCK CDC42 CHPT1 S100A7 TSPAN6 CETN2 SPRR1A CDK1 POLR3K PSMA3 PCNA GINS2 FEN1 RAD51C MYCBP
UBE2N
